Organism: Homo sapiens
Source: Harmonizome dataset LINCS L1000 CMAP CRISPR Knockout Consensus Signatures
Set type: gene perturbation
Association: gene-gene associations by differential expression of gene A following perturbation of gene B
Measurement: gene expression by L1000 assay

Increased expression (250):
MAP7, KRT18, HSPA1A, CD9, TRIB3, RGCC, COMP, GAB2, CLU, ANXA3, RGS5, CXCL9, PAK1, ATP8B1, INHBA, CPB1, MSLN, DACH1, KRAS, ANKRD11, ZBED2, PLAAT3, KRT7, PCP4, ZNF395,
CPE, FNDC3B, BMP2, CLNS1A, COL11A1, G0S2, MMP2, ACKR3, ZNF91, ERG, ADIRF, PPP1R13B, ALCAM, BGN, PLK2, CHMP4A, NNMT, FABP4, S100P, MMP10, RIN2, PAWR, STIP1, KCTD14, HSPH1,
AMOTL2, COL10A1, CARD10, YAP1, AAMDC, CXCL10, PHACTR2, RSF1, CAVIN1, TM4SF1, EIF6, HSPA6, EGR1, EREG, CTSZ, MECOM, USP25, SMAD3, CRISP3, CXCL11, RGS19, SH3BP4, STX3, GASK1B, ZMYM2,
PFKFB3, GATA6, STC2, FHL1, LRP2, DDAH1, BMP4, H1-0, CDH11, VWF, SLC38A1, CAST, TNS3, ADIPOQ, ASPN, HMGB1, SLCO3A1, RBM34, PDE10A, ZNF160, RRAGC, BEX1, PLIN1, PLCB4, ELANE,
CCT6A, PTK2, MNDA, PEA15, OSBPL1A, TLR4, GRB7, COL8A1, MS4A3, ADAM9, JCAD, SGK1, ZNF721, INSR, DAB2, SCD, BIK, AOPEP, CIAO3, ACSL1, MNAT1, RAP1GAP2, KCNK3, SLCO4C1, FILIP1L,
FBXO21, MFAP5, WT1, ADM, ZNF165, GLA, PLEKHM1, DYNC1LI2, HSD17B7, EFNB2, ARHGAP29, SLC12A2, SLC2A3, UPF3A, LOXL1, KLK10, CLDN1, BRD2, BCAT2, HIP1, PAPSS1, TPD52L2, POLR2D, AZU1, THAP11,
ZKSCAN1, PRTN3, CLN8, KIF5B, ACOT9, ZNF652, HHEX, TES, ALG8, FRS2, ESM1, CYP4B1, AMIGO2, MBOAT7, NTS, PPFIBP1, SULF1, HAUS2, ZNF611, RAPGEF5, RTN3, ST6GALNAC5, BTF3P11, DOCK4, GABRE,
UTP14A, MEIS1, WBP4, IRS1, CTBP2, SLCO4A1, CUX1, RB1, PPP1R14B, MAP7D1, NAA15, EPS8L1, FGD6, FRMD4B, CDR1, NBPF10, ATP6V1C1, EPCAM, GRIA2, DUSP3, LRP5, CXADR, PCNA, GUSBP3, GINS4,
SMURF2, ZBTB16, FUT1, EPHA2, ERBB4, KLF9, CDR2L, GALNT14, DDR2, UVRAG, LRPAP1, PMM2, GCNT1, TIMP3, NRG1, DPYSL3, ADGRL2, SDCBP, ABHD2, OXA1L, EIF4G3, TMCC1, PPARG, CHD7, HMGA2,
SCGB2A1, PXDN, SH3BGRL3, SLC6A3, PKM, ARHGEF40, SIRPA, FBXW12, VASP, GPNMB, EPS8L2, KRT8, DCBLD2, CHD4, CTNNAL1, IRAK1, SULT1C2, ARG2, KMT5B, CCND2, SPOCK1, GBP2, KANSL1L, PLXNB1, TAP1

Decreased expression (250):
LGALS13, LTF, FCGBP, MOXD1, TMEM45A, S100A7, SRPX, SERPINA3, HOPX, FABP7, S100B, CXCL12, IFITM1, GPM6B, CD48, IKBKE, STK10, HPGD, DDX11, GYPC, SLC4A4, ANXA6, AKR1B10, NIBAN1, DMD,
IL2RG, CA12, RNASET2, RARRES1, TFPI, CHST2, MEF2C, CALML5, FXYD3, TIMM9, TUBB2A, LY6D, FEZ1, SERPINB9, SELL, ABCG2, TNC, NELL2, KRT1, COLEC12, CD59, SCGB1A1, ITM2A, SPINK5, PROM1,
FRZB, PADI2, JCHAIN, PLK1, SUB1, ECI2, KRT10, CHI3L2, SLC1A1, BCHE, ABCA8, PTPRZ1, CLCA1, HERC5, CCR7, ITK, ADORA2B, ADH5, PTGES, CH25H, PDE4B, COL21A1, KLRB1, FXYD5, PTGDS,
ALDH1A3, KIFAP3, KRT15, UGT2B17, ALDH9A1, PI3, EGR3, TMEM168, SLC4A1, EMP2, HLA-DOB, LY86, MIA, CCL5, DUSP5, GATM, CPOX, DYNLT1, PLP1, NLGN4X, STAC, SERPINF1, LORICRIN, GNG7, RPL36,
RGS10, SRGN, GM2A, EMP3, MGP, LGALS1, FMO5, KYNU, PAMR1, ATP10B, RPA2, CRYBG1, JPT1, SATB2, GPATCH8, DLK1, DRC9, SERPINB3, SIRT3, NQO1, SIDT1, SAR1B, TMT1A, BCAS3, SDC1,
MT1F, MLPH, APOC2, DES, MAN1C1, SLC26A2, BATF3, MUC5B, NES, ATP1A1, DCN, AKAP12, ACSF2, ZG16, MREG, TMEM255A, CD53, PMP22, NRN1, EFEMP1, ADCY3, PIP5K1B, ADI1, PLGRKT, GAL,
SERPINB4, FBLN1, PRKCA, IFITM2, ZIC1, ATOX1, DHRS7, CD164, TLCD3A, BST2, GFPT2, PRPH, FAM234B, RAB4A, DEFB4A, OAZ1, CCP110, RAMP1, TYR, GNPTAB, SLC5A6, ARHGAP15, AHCYL2, PAQR3, FMO4,
CHRDL1, SRC, MUC4, CROT, BMI1, C1R, PDZK1IP1, CHP2, SOX10, SLURP1, C1S, LAMA4, PRAME, SPCS1, SERPINB6, PMP2, IL27RA, TYRP1, IGSF3, EVL, CIRBP, FSCN1, CHEK2, MYBPC1, GCH1,
ADAMDEC1, SELENOW, CDH3, LXN, SLC15A2, LAGE3, CTSW, CD96, CD177, TLK1, CLEC2B, NCAM1, BAALC, RETREG3, NDUFA3, IVL, IL6ST, MT1G, CDK5R1, DNASE1L3, MTARC2, PIP4K2A, IL2RB, GSTM3, DCHS1,
BIN2, MLF1, BCL11B, LAX1, RELN, PTN, ISCU, KAT7, FAXDC2, IGFBP4, TENT5C, CD3E, BBOF1, NVL, KMO, HLA-DPA1, COL4A5, TUBB2B, UGT2B15, UQCRC2, EFNA5, SPTSSA, ITM2C, RNF11, LPCAT1

Gene set: KCNU1
potassium calcium-activated channel subfamily U member 1 (NCBI Entrez Gene Database, 157855)
Link: https://ncbi.nlm.nih.gov/gene/157855
